Set: CPC006 A375 6H-ku 0060648 trihydrochloride-10.0
Species: Homo sapiens
Database: Enrichr library LINCS L1000 Chem Pert
Set type: genes differentially expressed after treatment with a drug or compound
Resource: https://clue.io/

Up-regulated or higher (52):
CALU, ABR, ADRA1A, CD8B, NR0B1, GTF2H2B, TCP11L1, AHCYL2, SHTN1, CAPN10, INHBE, NOTCH1, TAF1A, ATOSB, CDC45, PSMG1, PNLIPRP2, BRAP, CDKN1C, GRIK2, DST, NPHS2, FOXC2, RARB, COBL,
GBE1, GTF2H3, IL12A, LAP3, PLPBP, BTF3P11, CD4, BIRC2, AGL, CLTA, RSU1, RAD50, TAF7L, NR0B2, LSM14A, TAS2R4, EI24, NEU2, ITIH3, CCND2, KIF18B, COIL, GZMH, NPHS1, APOE,
EPHA3, AK2

Down-regulated or lower (47):
TIAM1, TMEM258, MAPKAPK2, H2BC8, COPB2, AMH, PTPN1, ARHGAP25, ALDH3B1, H4C4, ADCY2, HSPH1, PKLR, KLHL21, GATA3, RAB3GAP1, BTG3, CRY2, LINC01565, FHL2, ATP6V1D, TOP2A, ALDOB, BRAP, NRAS,
FTSJ1, DRAM1, JMJD6, HLA-DMA, CCND3, AIMP2, PRB1, MSH6, LYRM1, CYLD, CISD1, SATB1, LPGAT1, BAHD1, GAPDH, DDX3X, ATF7IP, MELK, PCM1, ALX3, RFX5, ACOT7
